# CPC005 PC3 24H-gr 103691-10.0

Organism: Homo sapiens
Source: Enrichr library LINCS L1000 Chem Pert
Set type: genes differentially expressed after treatment with a drug or compound
Resource: https://clue.io/

Up-regulated or higher (23):
- ANXA2P2 (annexin A2 pseudogene 2)
- AQP5 (aquaporin 5)
- ARHGAP28 (Rho GTPase activating protein 28)
- BATF (basic leucine zipper ATF-like transcription factor)
- BEND5 (BEN domain containing 5)
- CA12 (carbonic anhydrase 12)
- CACYBP (calcyclin binding protein)
- CBFA2T2 (CBFA2/RUNX1 partner transcriptional co-repressor 2)
- CHRDL1 (chordin like 1)
- CLPX (caseinolytic mitochondrial matrix peptidase chaperone subunit X)
- CPNE6 (copine 6)
- CR2 (complement C3d receptor 2)
- DLGAP4 (DLG associated protein 4)
- DR1 (down-regulator of transcription 1)
- DSG2 (desmoglein 2)
- EP400 (E1A binding protein p400)
- ERLIN1 (ER lipid raft associated 1)
- GMNN (geminin DNA replication inhibitor)
- GNB5 (G protein subunit beta 5)
- IDH2 (isocitrate dehydrogenase (NADP(+)) 2)
- LMF2 (lipase maturation factor 2)
- NAXD (NAD(P)HX dehydratase)
- NOTCH1 (notch receptor 1)

Down-regulated or lower (4):
FKBP14 MLEC PPP1R14B PTMA
